BD-69-YD09_0.1uM
Homo sapiens, Harmonizome dataset NIBR DRUG-seq U2OS MoA Box Gene Expression Profiles

Dose=0.1uM, FK-1706, Neurotrophic Agents targeting FKBP1A, FKBP4 (Novartis, 9811140)

Link: https://pubchem.ncbi.nlm.nih.gov/compound/9811140
Set type: drug perturbation
Association: gene-drug perturbation associations by differential expression of gene following drug perturbation
Measurement: gene expression by RNA-seq

Increased expression (2):
ID1, ID3
